# Sonidegib_MIA PaCa-2

Organism: Homo sapiens
Source: Harmonizome dataset Tahoe Therapeutics Tahoe 100M Perturbation Atlas
Set type: drug perturbation
Association: gene-drug perturbation associations by differential expression of gene following drug perturbation
Measurement: gene expression by RNA-seq

Sonidegib perturbation in MIA PaCa-2 cell line (Tahoe Therapeutics)

Increased expression (100):
HSP90AB1, DST, EEF2, GPRC5A, RPL3, GNPDA1, MYH9, RPS12, ERRFI1, RUNX1, SET, PKM, EZR, POTEF, HSP90AA1, KTN1, FNIP1, P4HB, YEATS2, DNAJC5, DYNC1H1, ERO1A, EIF4G1, ADAR, ENO1,
ANKRD11, LDHA, HNRNPU, TRIO, GBE1, RPS3, AHNAK, BRD2, PLEC, SMG1, HOOK2, PABPC1, PPIA, TSC22D1, SLC38A2, P4HA1, HIVEP3, XPO1, PCDH1, EEF1A1, TAPBP, CALR, DDX41, PLK2, PCBP2,
TPM3, RPS18, MBNL2, SRRM2, ZNF148, DLG1, EIF2AK2, ARRDC3, OGT, ADAM10, HDLBP, UBR4, ENO2, ERC1, NPM1, NFKBIA, WNK1, MSN, EXOC4, ESYT2, HDAC9, TNS3, YWHAG, CAPRIN2, GNGT1,
SLK, GTF2I, UBC, LOC112694756, SPTAN1, SFPQ, CSDE1, RPL37A, RAD51B, CNOT1, YWHAE, CSNK1A1, AKAP9, EEF1G, COL5A2, UBE2E3, ADGRG6, SMYD3, KMT2C, IFI6, CDK19, TRIP12, MOK, RNF213, HELZ

Decreased expression (100):
- MT2A (metallothionein 2A)
- TMSB10 (thymosin beta 10)
- TM4SF1 (transmembrane 4 L six family member 1)
- RPL35A (ribosomal protein L35a)
- MT1X (metallothionein 1X)
- VIM (vimentin)
- PTMA (prothymosin alpha)
- HSPA5 (heat shock protein family A (Hsp70) member 5)
- TPT1 (tumor protein, translationally-controlled 1)
- SERPINE1 (serpin family E member 1)
- ACTG1 (actin gamma 1)
- MT1E (metallothionein 1E)
- SLC4A7 (solute carrier family 4 member 7)
- SCD (stearoyl-CoA desaturase)
- EIF1 (eukaryotic translation initiation factor 1)
- RPLP1 (ribosomal protein lateral stalk subunit P1)
- ZNF217 (zinc finger protein 217)
- SPRY4 (sprouty RTK signaling antagonist 4)
- NFAT5 (nuclear factor of activated T cells 5)
- TMEM41B (transmembrane protein 41B)
- RPL34 (ribosomal protein L34)
- RPLP0 (ribosomal protein lateral stalk subunit P0)
- SLC25A36 (solute carrier family 25 member 36)
- SDK1 (sidekick cell adhesion molecule 1)
- PTPN12 (protein tyrosine phosphatase non-receptor type 12)
- THSD4 (thrombospondin type 1 domain containing 4)
- RPL17-C18orf32 (RPL17-C18orf32 readthrough)
- S100A6 (S100 calcium binding protein A6)
- EGR1 (early growth response 1)
- RPS24 (ribosomal protein S24)
- CFLAR (CASP8 and FADD like apoptosis regulator)
- SRGN (serglycin)
- HMGB1 (high mobility group box 1)
- ASAP1 (ArfGAP with SH3 domain, ankyrin repeat and PH domain 1)
- PDE10A (phosphodiesterase 10A)
- RIGI (RNA sensor RIG-I)
- EMP1 (epithelial membrane protein 1)
- SLC38A1 (solute carrier family 38 member 1)
- HMGA1 (high mobility group AT-hook 1)
- RPS19 (ribosomal protein S19)
- NFE2L2 (NFE2 like bZIP transcription factor 2)
- ERCC1 (ERCC excision repair 1, endonuclease non-catalytic subunit)
- RPS28 (ribosomal protein S28)
- TP63 (tumor protein p63)
- FBXO11 (F-box protein 11)
- RAB7A (RAB7A, member RAS oncogene family)
- FERMT1 (FERM domain containing kindlin 1)
- ADARB1 (adenosine deaminase RNA specific B1)
- TFPI (tissue factor pathway inhibitor)
- NAV2 (neuron navigator 2)
- RPS21 (ribosomal protein S21)
- RPL12 (ribosomal protein L12)
- MYL12A (myosin light chain 12A)
- ARL6IP1 (ARL6 interacting reticulophagy regulator 1)
- IER3 (immediate early response 3)
- MCTP1 (multiple C2 and transmembrane domain containing 1)
- BMERB1 (bMERB domain containing 1)
- GCLM (glutamate-cysteine ligase modifier subunit)
- KPNB1 (karyopherin subunit beta 1)
- PRDX1 (peroxiredoxin 1)
- SMC4 (structural maintenance of chromosomes 4)
- RAP2B (RAP2B, member of RAS oncogene family)
- TMSB4X (thymosin beta 4 X-linked)
- EHBP1 (EH domain binding protein 1)
- TNFRSF10D (TNF receptor superfamily member 10d)
- CXCL8 (C-X-C motif chemokine ligand 8)
- NEK10 (NIMA related kinase 10)
- VDAC1 (voltage dependent anion channel 1)
- ZEB1 (zinc finger E-box binding homeobox 1)
- MYL12B (myosin light chain 12B)
- LGALS1 (galectin 1)
- SRGAP1 (SLIT-ROBO Rho GTPase activating protein 1)
- S100A10 (S100 calcium binding protein A10)
- UPP1 (uridine phosphorylase 1)
- NAMPT (nicotinamide phosphoribosyltransferase)
- SEMA4B (semaphorin 4B)
- RPL9 (ribosomal protein L9)
- KLF6 (KLF transcription factor 6)
- RABGEF1 (RAB guanine nucleotide exchange factor 1)
- RPL35 (ribosomal protein L35)
- BCKDHB (branched chain keto acid dehydrogenase E1 subunit beta)
- SEC61G (SEC61 translocon subunit gamma)
- PYGL (glycogen phosphorylase L)
- DNTTIP1 (deoxynucleotidyltransferase terminal interacting protein 1)
- RPL26 (ribosomal protein L26)
- PALM2AKAP2 (PALM2 and AKAP2 fusion)
- IFIH1 (interferon induced with helicase C domain 1)
- PNRC1 (proline rich nuclear receptor coactivator 1)
- PLSCR1 (phospholipid scramblase 1)
- GNAS (GNAS complex locus)
- RRM2 (ribonucleotide reductase regulatory subunit M2)
- WFDC10B (WAP four-disulfide core domain 10B)
- SLC20A1 (solute carrier family 20 member 1)
- ARHGAP5 (Rho GTPase activating protein 5)
- SERPINB1 (serpin family B member 1)
- S100A9 (S100 calcium binding protein A9)
- IRF2BP2 (interferon regulatory factor 2 binding protein 2)
- ZNF267 (zinc finger protein 267)
- LMAN1 (lectin, mannose binding 1)
- RAI1 (retinoic acid induced 1)
